Clobetasol Propionate-17 mg/kg in Corn Oil-Rat-Bone marrow-1d
Rattus norvegicus, Enrichr library DrugMatrix

Set type: genes differentially expressed in rat or human cells and tissues after a compound
Resource: https://ntp.niehs.nih.gov/drugmatrix/

Up-regulated or higher (301):
S100a9, Wdr45, Tk1, C1qc, Sh3bgrl3, Ier2, Stat2, Septin1, Glul, Rgr, Tsc22d4, Mmp9, Notch1, Bcr, LOC120101643, Rbm8a, Fam120a, Septin9, Gpx3, Flt3, Tpsb2, Mrps35, Oas1k, Psmd2, Cirsr,
Adora3, Pycard, Anapc11, Ucp2, Canx, Ube2r2, Med1, Pglyrp1, Rps15, Gda, Lyl1, Ifngr1, Mrpl28, Rapsn, Mag, Atosb, Smpd1, Grn, Zc3h10, Mrps12, Ccdc12, Pdcd6ip, Ybx3, Kel, Copb2,
Foxa3, Mrpl18, Ppm1a, Triobp, Ypel3, Rsad2, Fn3k, Pgap6, Ndufa5, Abcb6, Kcna2, Fam117a, Copz1, Spop, Jade1, Xpo7, Gatad2b, Ctdsp1, Rab11a, Arrb2, Trappc2l, Irf7, Ctnnbl1, Ibsp, Cnot8,
Psmc2, Morc3, Prph, Gpsm3, Bnip3l, Pnpla2, Med10, Capn15, Ppa1, Smc3, Creg1, Polr2i, Ndufa3, Sert1, Tmem134, Dusp2, LOC120102456, Lamp1, Pip4k2a, Limd2, Mpst, Sars1, Fam89b, Abtb1, Cox14,
Cnn2, Sdf2l1, Hemgn, Rexo2, Kmt5a, Zfp36, Mgst1, Fbxw5, Vps51, Urah, Per1, Chst10, Sumo3, Ccl6, Atp13a1, Smap2, Ppp1r18, Bpgm, Hcfc1r1, Psmd9, Khk, Stmp1, Rnf5, Pcsk7, Ttn,
Cops6, Ubxn6, Ctss, Mthfd2, Ifrd2, Hrg, Mif, Gata1, Pmm2, Pop7, Cnppd1, Nkg7, Cdipt, Popdc2, Nlgn2, Bcas2, HIST1H4B, Amfr, Fkbp5, Hal, Orai1, Smox, Ube2l6, Lamtor4, Hmox1,
Tor1aip1, Slpi, Fbxo7, Guk1, Srsf11, Ehd1, Stk10, Baat, Mgat3, Furin, Csde1, Ccdc126, Chst12, Bap1, Prf1, RT1-DMb, Stat3, Gnb1, Tpt1, Gss, C1qb, Slc7a7, Mrpl45, Emc6, Plbd1,
Rnf10, Psmd4, Prdx2, Ikzf5, Adam15, Cib1, Gtpbp2, Dohh, Psmb3, Tmcc2, Zfp524, Psmc1, Arf4, Alox15, Gldc, Id1, Cox17, Glod5, Rps17, Irf9, Rhoa, Psmc4, Ube2b, Uqcrh, Ggh,
Anapc15, Gbe1, Sf3b2, Orm1, Ogfrl1, Tmem256, Alox5ap, RGD1564906, Glyr1, Map2k5, Dnmt1, Klf6, Dhrs1, Tyrobp, Jchain, Capg, Inhbe, Anpep, Eif4ebp1, Eif3g, Arrdc1, Atp6ap2, Banf1, Psma5, Hp,
Srrm2, Tmem14c, Ndufb11, Adrb2, Id2, Psmd13, Scoc, Gnptg, Med25, Nup210, Tspan8, Sqor, Gusb, Maf1, Gpnmb, C1qa, Arf5, Tuba1b, Mpp1, Rab38, Anp32a, Ahcy, Nsun2, Eef1b2, Bach1,
Hdgfl2, Mob2, Ctbp1, Arl4a, Mmp14, Txnip, Rec114, Asic3, Hbs1l, Smco4, Uqcrc2, Atp6v0b, Txn1, Ndufb8, Isca1, Psenen, Rpia, Hmga2, Lcn2, Alad, Mmp2, Msrb1, Ubqln4, Lgals3, Fth1,
Atp6v1c1, Hopx, Araf, Alas2, Bud31, Mkrn1, Bola1, Phb2, Vsir, H1f0, Notch2, Cdr2, Wdr83os, Wbp2, Chac1, Dhrs11, Tacr1, Tmem50a, Phospho1, Nipsnap3a, Cstb, Asns, Jam2, Dpp7, Tprg1l,
Ptpn6

Down-regulated or lower (299):
Acadvl, Acp5, Acta2, Acyp1, Adgre5, Adprs, Akap12, Akt1, Ankrd10, Ankrd13c, Anp32e, Anxa1, Ap1s2, Arhgap11a, Arhgdib, Arl5c, Atad1, Atp2b1, Atp5f1a, Atp5mc2, Atp5mc3, Atp5pb, B3GNT1, Baz1b, Blk,
Bst1, Btf3, C17h6orf62-ps1, Calm2, Cbln2, Ccdc47, Ccna2, Cd36, Cd37, Cd48, Cd53, Cd74, Cdc25b, Cdc42ep3, Cdip1, Cdk1, Cdk19, Cdkn2c, Cdv3l1, Ceacam1, Cenpt, Cert1, Cfl1, Cggbp1, Chd3,
Chtopl1, Cltc, Cmpk1, Cmtm7, Cnot10, Cnp, Col1a1, Copa, Cox7b, Ctsz, Cul3, Cxxc5, Cybc1, Cycs, Dazap1, Ddx54, Dek, Dnajc9, Dnpep, Dock8, Dot1l, Dpp4, Dstn, Dus1l, Dusp11,
Dusp7, Dynll1, Ebf1, Eef1g, Eif2s2, Eif4a1, Eif5, Emb, Etnk1, Ewsr1, F5, Fam111a, Fbxl5, Fbxo11, Fcmr, Fcnb, Fech, Fem1b, Fen1, Fgl2, Fhl1, Flna, Fmnl3, Fnbp4, Gatad1,
Gdi2, Glcci1, Gmfg, Gspt1, Gsta2, H2ax, H2az2, Hck, Hipk1, Hmgb1, Hmgn1, Hmgn3, Hnrnpa1, Hnrnpf, Hnrnpk, Hnrnpm, Hp1bp3, Hspa5, Hspa8, Idh3g, Igfbp5, Il2rg, Ilk, Kdelr2, Kifc1,
Lbr, Lcp1, Lcp2, Ldha, Ldhal1, Lig1, Lig4, Lmo4, LOC312678, LOC366772, LOC685548, Lsm14a, Lsp1, Lyz2, Macroh2a1, Map2k1, Marchf6, Mbd3, Mcm4, Minpp1, Mki67, Mrpl42, Mrps16, Myh9, Ncapd2,
Ncbp1, Ndel1, Ndufb10, Nedd4, Cbfb, Nid2, Nnt, Npm1, Npy, Nudt21, Nudt4, Ogt, Ola1, Orc6, Osbpl9, Ostf1, P4hb, Pabir1, Pacc1, Pan3, Pcbp1, Pcna, Pdia3, Pecr, Phf2,
Pkib, Plac8, Plcl2, Plrg1, Pnrc2, Polr2g, Ppif, Ppp1cc, Ppp2ca, Prdx1, Prg2, Prim1, Prpf39, Psma1, Psma4, Ptcd3, Ptp4a3, Ptpn11, Ptprc, Pts, Pum1, Rab11b, Rab6a, Rac1, Rack1,
Raly, Ran, Ranbp9, Rasa3, Rb1, Rbbp6, Rbbp7, Rbis, Rbm3, Rbm39, RBMXRT, Rere, Resf1, Rfc3, RGD1561181, Rheb, Rnasek, Rpl10, Rpl10a, Rpl12, Rpl23, Rpl29, Rpl32, Rpl39, Rpl6,
Rps10, Rps11, Rps19, Rps20, Rps6, Rps8, Rpsa, Rrbp1, Rrm1, RT1-Da, S100a4, Scarb1, Sdcbp, Sec23b, Selenof, Sephs1, Septin5, Serbp1, Serf2, Sfpq, Sit1, Slc16a1, Sltm, Smad5, Snrpb,
Snrpel1, Snw1, Sod1, Sod2, Son, Sparc, Spcs3, Sptbn1, Srgn, Stmn1, Stradb, Sub1, Syvn1, Taf4, Tagln2, Taldo1, Tarbp2, Tardbp, Tbca, Tcp1, Tfrc, Tgif1, Thada, Tln1, Tmed2,
Tmed9, Tmem128, Tmpo, Top1, Tpcn1, Tpm4, Trak2, Tram1, Trim28, Tspan3, Ttyh3, Tubb4b, Tubb5, Uba2, Ubqln1, Ubr7, Uhrf2, Urod, Usp14, Usp33, Usp38, Vdac3, Vim, Vwf
